# Zileuton_NCI-H661

Organism: Homo sapiens
Source: Harmonizome dataset Tahoe Therapeutics Tahoe 100M Perturbation Atlas
Set type: drug perturbation
Association: gene-drug perturbation associations by differential expression of gene following drug perturbation
Measurement: gene expression by RNA-seq

Zileuton perturbation in NCI-H661 cell line (Tahoe Therapeutics)

Increased expression (100):
- ZEB2 (zinc finger E-box binding homeobox 2)
- HDAC9 (histone deacetylase 9)
- SPAG9 (sperm associated antigen 9)
- SEMA3C (semaphorin 3C)
- ZNF292 (zinc finger protein 292)
- ZNF608 (zinc finger protein 608)
- ANKRD33B (ankyrin repeat domain 33B)
- TRIO (trio Rho guanine nucleotide exchange factor)
- ROBO1 (roundabout guidance receptor 1)
- ZFAND3 (zinc finger AN1-type containing 3)
- KMT2C (lysine methyltransferase 2C)
- PDGFC (platelet derived growth factor C)
- TENM3 (teneurin transmembrane protein 3)
- SEMA3A (semaphorin 3A)
- PGAP1 (post-GPI attachment to proteins inositol deacylase 1)
- SOX5 (SRY-box transcription factor 5)
- DST (dystonin)
- FIGN (fidgetin, microtubule severing factor)
- ECT2 (epithelial cell transforming 2)
- G2E3 (G2/M-phase specific E3 ubiquitin protein ligase)
- TRPS1 (transcriptional repressor GATA binding 1)
- SORBS2 (sorbin and SH3 domain containing 2)
- CDC73 (cell division cycle 73)
- BACH2 (BACH transcriptional regulator 2)
- CKAP5 (cytoskeleton associated protein 5)
- IGF1R (insulin like growth factor 1 receptor)
- DYRK1A (dual specificity tyrosine phosphorylation regulated kinase 1A)
- METAP2 (methionyl aminopeptidase 2)
- SHROOM3 (shroom family member 3)
- ZNF385D (zinc finger protein 385D)
- MED13L (mediator complex subunit 13L)
- ADAM9 (ADAM metallopeptidase domain 9)
- RBM20 (RNA binding motif protein 20)
- ZNF217 (zinc finger protein 217)
- SMC4 (structural maintenance of chromosomes 4)
- NCOR1 (nuclear receptor corepressor 1)
- LHFPL6 (LHFPL tetraspan subfamily member 6)
- CHD1 (chromodomain helicase DNA binding protein 1)
- ANXA5 (annexin A5)
- ARHGAP15 (Rho GTPase activating protein 15)
- BTBD3 (BTB domain containing 3)
- ANK2 (ankyrin 2)
- FAM171B (family with sequence similarity 171 member B)
- PHF3 (PHD finger protein 3)
- CXADR (CXADR cell adhesion molecule)
- KIF4A (kinesin family member 4A)
- RASAL2 (RAS protein activator like 2)
- ADGRL3 (adhesion G protein-coupled receptor L3)
- PGPEP1L (pyroglutamyl-peptidase I like)
- BNC2 (basonuclin zinc finger protein 2)
- TRERF1 (transcriptional regulating factor 1)
- AHCTF1 (AT-hook containing transcription factor 1)
- H1-4 (H1.4 linker histone, cluster member)
- CEP192 (centrosomal protein 192)
- CCNA2 (cyclin A2)
- ABI2 (abl interactor 2)
- GPBP1 (GC-rich promoter binding protein 1)
- TENM2 (teneurin transmembrane protein 2)
- WDR43 (WD repeat domain 43)
- BLTP1 (bridge-like lipid transfer protein family member 1)
- EVI5 (ecotropic viral integration site 5)
- ANKRD12 (ankyrin repeat domain 12)
- STRN (striatin)
- PEG10 (paternally expressed 10)
- SEMA6A (semaphorin 6A)
- KDM6A (lysine demethylase 6A)
- MB21D2 (Mab-21 domain containing 2)
- GULP1 (GULP PTB domain containing engulfment adaptor 1)
- HERC1 (HECT and RLD domain containing E3 ubiquitin protein ligase family member 1)
- TLK2 (tousled like kinase 2)
- TOP2A (DNA topoisomerase II alpha)
- SAMD4A (sterile alpha motif domain containing 4A)
- MAPK1 (mitogen-activated protein kinase 1)
- ACBD6 (acyl-CoA binding domain containing 6)
- ANKRD11 (ankyrin repeat domain 11)
- ARL6IP1 (ARL6 interacting reticulophagy regulator 1)
- PGRMC1 (progesterone receptor membrane component 1)
- PLEKHB2 (pleckstrin homology domain containing B2)
- LAMP2 (lysosome associated membrane protein 2)
- MNAT1 (MNAT1 component of CDK activating kinase)
- GPC4 (glypican 4)
- TOX (thymocyte selection associated high mobility group box)
- CNOT4 (CCR4-NOT transcription complex subunit 4)
- PALS1 (protein associated with LIN7 1, MAGUK p55 family member)
- TTK (TTK protein kinase)
- TMSB4X (thymosin beta 4 X-linked)
- GASK1B (golgi associated kinase 1B)
- MLLT10 (MLLT10 histone lysine methyltransferase DOT1L cofactor)
- CNOT1 (CCR4-NOT transcription complex subunit 1)
- AKAP9 (A-kinase anchoring protein 9)
- RNF13 (ring finger protein 13)
- TMEM64 (transmembrane protein 64)
- SMCHD1 (structural maintenance of chromosomes flexible hinge domain containing 1)
- RBM26 (RNA binding motif protein 26)
- MEMO1 (mediator of cell motility 1)
- RHEB (Ras homolog, mTORC1 binding)
- FIP1L1 (factor interacting with PAPOLA and CPSF1)
- TMF1 (TATA element modulatory factor 1)
- PLPP1 (phospholipid phosphatase 1)
- CDC14A (cell division cycle 14A)

Decreased expression (100):
VIM, PTMA, COL11A1, TMSB10, HSP90B1, GAPDH, RPS16, RPS6, HSP90AA1, RPS8, PCDH9, WSB1, CTNNA3, CALR, PGK1, PABPC1, ENO1, RPL23, RPLP1, NTM, FN1, HSPA5, RPS12, HSP90AB1, MARCKS,
RPS27A, SNX6, COL1A2, SFRP4, MDK, RPL35A, RPL37A, CADM2, PDIA3, ERO1A, GNAS, RPS19, BIRC6, NPAS3, ACTG1, RPL11, S100A10, UBC, LOC102724023, YWHAB, RPLP2, P4HA1, RPL5, HNRNPU, RPS25,
RPL32, BMPR1A, RPL37, HNRNPH1, RPS21, YBX1, CCT5, NUCKS1, SOX2, AHNAK, TPT1, KTN1, EIF4G3, PSMA7, NPM1, RPL12, CNRIP1, RPS29, PCBP2, PARD3B, HMCN1, S100A9, PFN1, RPS13, ZFP36L1,
CALU, SBF2, RPL38, ZC3HAV1, ERC2, RPS3, EMP1, ADGRV1, RPL9, CTNNA1, CDH6, ATP5F1E, SQSTM1, EIF1, RAB7A, IMMP2L, COX4I1, RPL7, SET, UBE2K, LDHA, HMGB1, RPL30, STMN1, HSPA9
